HS3ST3B1
Homo sapiens, CM4AI KOLF21J CRISPRi Gene Perturbation Atlas, Harmonizome

Up-regulated genes (284):
PLAU, AGER, FBLN7, APOBEC3F, SHBG, DGUOK, SYT5, TSEN54, GML, MYO6, REN, MORF4L2, UBL5, NFE2, ATP13A4, PLIN2, BCKDHA, CYP27B1, UPK1A, GOLGA6A, ZNF514, ENO3, LMTK1, TSFM, KLHL10,
ESPNL, PCDHAC2, RDH16, LMNTD2, CEP128, BAHCC1, HGS, FURIN, FCER1G, TMEM278, GFI1, SATB2, DRD4, FSTL5, CD177, GLRA3, HSCB, CD160, LRRC32, DDB1, SYT15, LOC124900192, HCK, PCDHGB2, SFXN5,
DNAJB13, ZBED1, RGS11, ATP5MG, C1QTNF9, C1orf54, ZSWIM6, NIBAN3, EIF5, PPM1L, CEL, TTC22, P2RX5, SDR16C5, SKIC8, ZNF317, RTBDN, PDZRN4, CNR1, HAPSTR2, SLC4A1, NSUN7, HORMAD2, SYCP1, SERPINE1,
PGAP4, UBXN10, C22orf31, GDPD4, NR1I2, DCAF4L1, PCDHGB3, SERPINB8, FAM216B, DMRTC2, LRRC72, CD300A, IRF5, WDR13, MPIG6B, FAXDC2, DNASE1, STK25, GSTM2, TCF15, RGPD3, CFAP97D2, PARP3, SLC7A11, LRRC19,
UPK1B, RHOXF2B, ADGRD2, ZNF410, EDN1, FXYD1, ZNF804A, NPIPA7, MAP3K6, PRCP, TBX15, ARR3, SPACA5, RNASET2, FOSL2, SEMA6C, OR52N2, CPB2, MYOM2, PRSS41, BHLHA9, CLPSL1, MBD3, ITGA11, SNRPA1,
CX3CL1, WNT16, EPHA5, TRIM29, SERPINE3, AKR7A3, PCDHGB5, CHST4, LRRC66, RNF24, PCDHB6, MEPE, ADAMTS17, H2AJ, UPP2, HMGB1, PIGZ, TRMT2B, PLEKHG3, MESP1, LYPD3, AAK1, SLC15A5, NTRK2, BICDL2,
TLR2, TIMM8B, PROKR2, NDUFAF3, TMEM185B, DNAAF19, RETNLB, CYP39A1, CD9, PIAS4, GADL1, TGM3, NPIPB8, ORM1, DAPK3, CHAC1, SLC22A16, CYP2A13, CLIC5, EXTL1, EPHA8, TGM7, TPTE2, EFCAB3, KLLN,
ZIC4, NOL3, CEP295NL, ZMYM1, GSTT4, SPAG8, PBOV1, ITGB1BP2, GATA1, KCNS1, MAP1LC3A, KCNT1, VWA7, RAG2, CXCL1, ZNF664-RFLNA, CD34, APAF1, CREB3L1, CASS4, OTX1, ABCG4, RBMXL3, PHYHIPL, MT1F,
MEIG1, COL4A3, ZNF446, RNASE1, TMEM233, KLK8, FAM228A, KCNE3, CHST5, TOX, PTGES3L, HIGD1B, ROS1, RPLP1, CCDC43, RTL9, CXCL13, NCKAP5L, MGAT1, CD164L2, SPATA20, LRCH3, PCDHB11, ZSWIM2, CHRNG,
LOC122455340, F7, ALDH1L1, SHMT2, TTC29, IZUMO3, ZCCHC2, PKD2L1, SPTBN5, WNT9B, CBLN3, B3GNT6, COL19A1, HMGA2, MAGED4, ENTPD6, GUK1, SGCZ, SLC4A2, OVGP1, ISG15, EBI3, OR2AG1, RAMACL, QPCT,
FASTKD2, TAL2, P4HA1, HPR, COPS7A, CNTNAP4, RPL5, NAT1, ONECUT1, FAM209B, C22orf39, TAF9, PENK, GAGE10, MAP3K19, TRIM55, COX6A2, KIF19, AIRE, GUCY2D, MAG, TNFRSF19, TCF21, GOLGA8M, OIP5,
PABIR3, ZPLD1, PON3, DMTN, DLX4, SMIM31, SEMG1, MRPL58, FAM131C
